CPC012 A375 6H-BRD-K19875179-10.0
Homo sapiens, Enrichr library LINCS L1000 Chem Pert

Set type: genes differentially expressed after treatment with a drug or compound
Resource: https://clue.io/

Up-regulated or higher (9):
- ATXN7L1 (ataxin 7 like 1)
- C6orf62 (chromosome 6 open reading frame 62)
- CCNC (cyclin C)
- CD47 (CD47 molecule)
- DHX9 (DExH-box helicase 9)
- IFNA2 (interferon alpha 2)
- NRG1 (neuregulin 1)
- PGGHG (protein-glucosylgalactosylhydroxylysine glucosidase)
- SPR (sepiapterin reductase)

Down-regulated or lower (8):
- ADAR (adenosine deaminase RNA specific)
- APBB2 (amyloid beta precursor protein binding family B member 2)
- CD84 (CD84 molecule)
- CHAC1 (ChaC glutathione specific gamma-glutamylcyclotransferase 1)
- DMP1 (dentin matrix acidic phosphoprotein 1)
- HSPH1 (heat shock protein family H (Hsp110) member 1)
- PRKCI (protein kinase C iota)
- ZNF821 (zinc finger protein 821)
